Organism: Homo sapiens
Source: Harmonizome dataset LINCS L1000 CMAP Chemical Perturbation Consensus Signatures
Set type: small molecule perturbation
Association: gene-small molecule associations by differential expression of gene following small molecule perturbation
Measurement: gene expression by L1000 assay

Increased expression (227):
CRYBG2, SMC4, LRRC8D, FUT7, FRS3, IL12RB1, OR2H1, HNF4A, PRDM12, TUBB6, FAM30A, DRD5, NME1, MROH7, TSPAN32, COL3A1, HES2, GFRA4, POTEKP, MDFI, SERBP1, BMP10, GPR35, CSTF3, WNT5A,
GAST, SLC13A4, LRFN4, TOP2A, BARX2, SYPL1, ALPP, B4GALT2, RGS14, RRM1, MCM4, TPM1, PRMT5, RASGRP2, CACNG5, MRPL12, COL5A1, CFL1, ADAM8, ADISSP, EDA2R, RALB, CLDN9, KHDRBS2, F11,
PRMT2IP, IL36A, BAHCC1, PAICS, CYP2D7, CASR, SLC17A9, ASIC4, ZNRF4, ZZZ3, ITGAX, PDE6G, SPRR1A, RPL39L, CR1, GSTM1, CAV3, EXTL3, KCNK5, VENTX, SMARCA5, ACTR1B, EPHB6, WNT2B, VDAC1,
EIF2B2, PSD4, PADI1, SCFD1, THOC7, ADRA1D, FANCE, ZFR, USP20, MTDH, ANXA6, SMCHD1, ABCE1, FLNA, ZIM2, CD99, MAP2, ZNF185, PRB1, DOK4, VIPR2, EPPK1, SUCLG2, PNMA3, SPRR2B,
UBE2V2, HTR1F, AAMP, PCDHB12, IPO5, GAS8-AS1, TCEA1, CPN1, HTR3B, CAAP1, VGLL3, NCR2, ARAP1, MACROH2A2, GPX2, NAA50, PHKB, NDST1, GFUS, ZFP36, SELL, CD33, FXYD6, FANCL, LILRA4,
IFNA4, POSTN, RIC8A, GCNT4, FAM120A, HEATR6, WWC2, ZPR1, ADCY7, LRCH4, COL1A2, KCNJ1, HR, DSG3, ARHGEF1, PRKY, PDIA5, ADH1B, ADAM5, HAND1, CSNK2A1, BAAT, ARPC1A, PPP6R1, IGFBP4,
CORT, APOBEC3A, SPON1, LRRC41, CLNS1A, OSBPL11, OTOF, MYH13, DTX2, FCER2, DPAGT1, RASA3, ZNF324B, INPP1, CHRM5, DGCR11, CFAP70, PALLD, SEMA4G, ACYP1, GLRA2, MRPL3, ARMC6, ALCAM, NEDD4,
STMN2, BRD7, SZRD1, SPRR1B, MYDGF, THY1, TFF2, CLASRP, SRY, ILK, SMCO4, LDHA, KRT6A, DLAT, SERPINB5, EPS8L2, PPP1R13L, RPS2, PDLIM2, CD1B, CACNB4, ANAPC1, WDR4, SKIC3, NUP160,
URI1, BTBD3, AASDHPPT, IL1RAPL2, GNB5, SNX5, CREB1, TAF1C, GSTM2, IGF2-AS, SDHD, CCNE1, CATSPERZ, SYMPK, GFI1, GJA8, NOS1, MAL, MSL1, PRB4, PTPRJ, LMNB1, MSC, TTC4, NKX6-1,
CPSF7, SNAI2

Decreased expression (183):
PIK3IP1, TBC1D30, ICAM1, NPL, MCTP1, LONRF3, RIPK1, MYCT1, PPP1R12B, WDR45, MYLIP, TMEM144, DPP8, HOXA5, RNFT2, CEP112, ISG20, SYT1, CYB5R2, GPATCH2L, SLC25A38, DCP1A, KIAA0319L, RAB5B, MSRA,
PPM1H, HEXA, RNF125, UGT8, PHYH, TRMT2B, ATG4A, KLRK1, PIK3C2B, LGALS8, MAST4, SLC61A1, HFE, ECHDC2, SELENBP1, PIK3R3, ARSB, DHTKD1, KPNA6, GLCE, PDK1, CD63, PIK3C3, CALCOCO1, NAIP,
FEM1C, SEMA3E, TACC1, RNF41, MAN2B2, ERO1B, PDK2, PLEKHO2, VKORC1, KCNMB4, MAPK13, CRTAM, BSDC1, BTD, SPIN2A, ZNF8, ZNF394, DGKE, WDTC1, EN2, GAK, SELE, TSPAN13, TMEM243, CD9,
MARCHF2, POU3F1, USP36, SKIL, MAN1A1, IL18RAP, PIGT, FYCO1, NOTCH2NLA, ZNF263, ETNK1, RGL1, BMP6, HPGDS, CCNJ, ADGRL3, CNOT2, ANAPC5, MKLN1, PLD1, TFF3, MMP9, ADAMTS9, TCN2, GOLGA1,
GPRASP3, PITPNC1, PRAF2, ZNF222, PYHIN1, GNAT3, ASB8, NELL2, TBC1D15, SERPINB6, CAPN9, MARK1, MARF1, ALK, PECR, ZKSCAN8, CCDC106, ITM2A, RRAGC, GRN, TXK, GPR137B, STK32B, HEXA-AS1, KIF23,
TXLNA, CDR1, ZNF385D, CRY1, TSPAN9, H2AC8, AGO1, ADCY6, MINDY1, MREG, RAMP3, REPS2, SUSD5, NDUFB11, OGA, RPS6KA2, CAMP, CD8B, MYL6, EMP2, GPM6B, GABRA4, RND1, ITK, RCAN3,
KIF18A, ADAP2, ELAPOR1, BCAS1, DCAF1, NIPSNAP3B, ZNF271P, MAP4K4, NFKBIA, PDK3, KLRC3, IL10, CHRDL1, SKAP2, CEACAM8, GULP1, TTC19, NCAPG, BTN2A2, SUOX, PBLD, TRIM38, CCL2, ZNF10, RPL32,
CA8, GUSB, RNASET2, SLC17A5, TP53TG1, IL18R1, HPS4, CSRNP2

Set: BRD-K28314528
